LJP006 HCC515 24H-PI-103-0.37
Homo sapiens, Enrichr library LINCS L1000 Chem Pert

Set type: genes differentially expressed after treatment with a drug or compound
Resource: https://clue.io/

Up-regulated or higher (93):
LGALS3, VDAC1, IFI27, TUG1, FOXO3, FAXDC2, GRN, PROS1, BEX1, WDTC1, SLC26A2, LOC100272216, NNMT, SCNN1A, HERPUD1, PCBP2, CEACAM6, IL1R1, ZNF185, PIK3IP1, NPIPA1, BCL6, KLHL24, LETMD1, PPL,
NPIPB3, CTSB, TCTA, PCP4, CALCOCO1, CCNG2, APOD, CFB, C6orf62, SLC16A4, PKD1P1, NEAT1, NPC1, TRA2A, MARCHF6, AOPEP, PAN2, KRT14, TSC22D3, TXNIP, COL2A1, TMEM260, TPP1, TRIM22, DAB2,
CDIPT, SELENOP, NR1D2, IFITM1, PPFIBP1, CST1, FN1, SPARC, FOXO4, CHI3L1, ARMCX1, SULT1A1, HBP1, PIGP, PDCD6, CP, HSD17B11, H2BC5, ANKRD36B, LEPR, PDGFD, JUP, TM7SF2, CYP4B1, GATAD1,
SH3BGRL, ADRB2, PRKCI, H2AC6, IFI6, SYT1, RSRP1, LINC00342, LXN, LEPROT, IGBP1, HEBP1, AHNAK, GLUL, GUSBP3, DSP, NUPR1, C1RL

Down-regulated or lower (52):
- AEBP1 (AE binding protein 1)
- AKAP12 (A-kinase anchoring protein 12)
- CA2 (carbonic anhydrase 2)
- CACYBP (calcyclin binding protein)
- CCL2 (C-C motif chemokine ligand 2)
- CCNA2 (cyclin A2)
- CCNF (cyclin F)
- CDC25A (cell division cycle 25A)
- CDC6 (cell division cycle 6)
- CENPA (centromere protein A)
- CXCL1 (C-X-C motif chemokine ligand 1)
- CXCL8 (C-X-C motif chemokine ligand 8)
- DTL (denticleless E3 ubiquitin protein ligase adapter)
- EEF1A2 (eukaryotic translation elongation factor 1 alpha 2)
- FABP5 (fatty acid binding protein 5)
- FANCI (FA complementation group I)
- FEN1 (flap structure-specific endonuclease 1)
- FOSL1 (FOS like 1, AP-1 transcription factor subunit)
- GAL (galanin and GMAP prepropeptide)
- GATA2 (GATA binding protein 2)
- HBB (hemoglobin subunit beta)
- HNRNPAB (heterogeneous nuclear ribonucleoprotein A/B)
- IGFBP3 (insulin like growth factor binding protein 3)
- IL13RA2 (interleukin 13 receptor subunit alpha 2)
- IL32 (interleukin 32)
- KIF18B (kinesin family member 18B)
- LYZ (lysozyme)
- MCAM (melanoma cell adhesion molecule)
- MCM10 (minichromosome maintenance 10 replication initiation factor)
- MCM3 (minichromosome maintenance complex component 3)
- MCM4 (minichromosome maintenance complex component 4)
- MELK (maternal embryonic leucine zipper kinase)
- NES (nestin)
- NOLC1 (nucleolar and coiled-body phosphoprotein 1)
- PAICS (phosphoribosylaminoimidazole carboxylase and phosphoribosylaminoimidazolesuccinocarboxamide synthase)
- PBK (PDZ binding kinase)
- PDGFRA (platelet derived growth factor receptor alpha)
- PLA2G2A (phospholipase A2 group IIA)
- PLOD2 (procollagen-lysine,2-oxoglutarate 5-dioxygenase 2)
- PSPH (phosphoserine phosphatase)
- RAD51 (RAD51 recombinase)
- RFC2 (replication factor C subunit 2)
- RFC5 (replication factor C subunit 5)
- RRM2 (ribonucleotide reductase regulatory subunit M2)
- SERPINE2 (serpin family E member 2)
- TFDP1 (transcription factor Dp-1)
- TFRC (transferrin receptor)
- TIMELESS (timeless circadian regulator)
- TLCD3A (TLC domain containing 3A)
- TMEM158 (transmembrane protein 158)
- TRIP13 (thyroid hormone receptor interactor 13)
- UCHL5 (ubiquitin C-terminal hydrolase L5)
